# Genes Down-Regulated By HSP90 Inhibitor In Quadriceps Of R6/2 Mice GSE95602

Organism: Mus musculus
Source: Enrichr library HDSigDB Mouse 2021
Set type: gene signatures collected for Huntington's disease research
Resource: https://www.hdinhd.org/

Genes (33):
Gpihbp1, Cyp1a1, Dgkk, B3gat2, Slc26a4, Rgs17, Atp2a1, Eln, S100a10, Fam107a, Slc43a3, Rc3h1, Rassf4, Tgm2, Adgrf5, Serinc3, Hoxc13, Otop2, Vasn, Magea6, Fgfr3, Isl1, Samd7, Cndp1, Pde4c,
Cldn15, Sema3f, Ampd3, Cripto, Egfr, Cntf, Glra2, Cyp27a1

Study: GSE95602
